Organism: Homo sapiens
Source: Harmonizome dataset Carcinogenome Chemical Perturbation Carcinogenicity Signatures
Set type: small molecule perturbation
Association: gene-small molecule perturbation associations by differential expression of gene following small molecule perturbation
Measurement: gene expression by L1000 assay

Increased expression (426):
P4HTM, DYRK3, MLLT11, PNKP, HERC6, TIMP2, VAV3, CYCS, BPHL, LOC122526780, HLA-DRA, DCUN1D4, CDPF1, BIRC2, BRCA1, FCHO1, IFI6, CSK, SLC25A14, PMM2, RSAD2, IKZF1, ISG15, OXCT1, OAS2,
ST3GAL1, RHOA, MAST3, ADAR, OSBP2, XAF1, FIS1, TTLL1, ECD, IFI44L, PF4, ETNPPL, MX1, RFNG, ASDURF, PAIP2B, SLC25A13, TYK2, SIX3, IRF9, PDYN, CEP57, RIGI, TCERG1, DDX6,
RAB32, GEMIN6, SAMHD1, MCAT, UNC119B, ZNF276, NBPF10, DNAAF11, MMP13, ALPL, CDK2AP1, TBC1D9B, FOXJ3, RAPGEF2, ABCB11, GMCL1, DNAL4, RRP12, RAB36, POLD4, RPA3, MICAL3, IFIT1, RNF34, KRCC1,
CXCL2, SLC22A1, METTL9, ACSM5, SYNGR3, FUT8, CSNK1A1, NECAB2, RBL1, GNL3, SLC7A2, MAPK1, DEAF1, MTERF3, KLHL2, TXLNG, PPP2R5B, TNFRSF10B, CBX3, CYP2A6, ST8SIA4, IFT56, RGS14, CYP2A7, LAMC1,
ELL2, RELB, SLC17A1, AP1S2, CARD8, NDUFC1, RPS6KB1, NUDT18, BANP, CORO1A, NAGA, RCN3, TARS2, UQCR11, PRPF38B, GYS2, EIF4EBP3, DSN1, APLP1, IRF7, ZNF512B, ARL17B, FBXO28, STUB1, HDHD5,
POLDIP2, MPHOSPH10, CYP1A2, RNPEPL1, GZMM, DDN, RBBP9, NUP133, HOXA6, PIAS3, UGGT2, FAM174C, SEMA6A, PIK3R4, RIPOR2, GRID1, ADAMTS2, CDKL2, MXRA7, HGD, DGCR6L, UCHL3, CCNE2, USP6, RPL37,
GRM3, SHCBP1, DOHH, TGFBR2, TRMT1L, TUT7, UROS, PIP4K2A, B4GALT3, HAVCR1, PRPF4, XPO7, NAXD, TXLNA, CHST2, CCDC90B, PTCH2, CD320, NSMF, SCNN1D, GTF2E2, TMEM209, RNF19A, VSIG2, LZTR1,
NBPF19, KRT10, KCMF1, GPRC5D, SEC14L5, CYP2F1, ENTPD4, OAS1, ACP6, SMARCD3, CEP170, PUS3, ABHD4, CD180, TRAPPC6A, RPL36A, ANKFY1, GNL2, DSG2, SLC27A5, CSTF3, FSD1, EVC, SCAND1, GNG11,
CDC42EP1, CLPP, SARS2, FOXJ1, TNFSF18, ABCE1, PCNT, CDH22, GDPD5, S100A2, SLC10A1, MZF1, TRPV1, RNF208, CDK19, RPS13, IFNA13, RPL6, FAM149A, CCDC6, ACTMAP, DNAAF2, INSIG1, IMP4, NEK11,
ADCY7, RIPK1, WDFY3, SCN8A, MRPL35, ASGR2, GP1BA, LGR5, NOC3L, OCEL1, CHST10, COL4A1, LMAN1, FBXW4, POLL, LRRC59, PPIC, PANK3, URB2, GALK1, KCNC3, CRY2, ATP5MC2, ZFR, DVL1,
ERCC3, RASL10A, AIRIM, UBIAD1, CYP2J2, HMBOX1, CYP2B6, RBX1, CYP3A43, CRHBP, EZR, HKDC1, GAL3ST1, SEC31A, PDCD5, KIF18A, CRYL1, ZNF467, WDHD1, AP3D1, HTATSF1, TFDP1, DNAAF1, HROB, LRIG2,
QTRT1, SKA1, APBB1IP, SEMA6C, UGT2B15, NR1I3, BCLAF1, GCHFR, STAB2, MTR, IFIT5, CDK2, GPR88, ATRIP, IDE, WNT7B, EEF1B2, MED9, TMCC2, MRNIP, TRIAP1, MED17, GRM2, NFIX, ABCA7,
RAB15, RUNX3, NNMT, COQ9, ENTREP2, CYTH3, PTX3, MAFG, UBA6, CRKL, MAFB, DNM1L, RAPGEF1, ADGRA3, UBL5, SPECC1L, A4GALT, BAG3, SLC4A7, HSD17B7, KCTD15, CBX6, MRM3, GPRC5C, SMARCA5,
QTMAN, NDEL1, FSTL1, BOLA1, TM7SF2, SGK1, ENOPH1, BST2, RGS11, ENTR1, GET1, IFT46, RPS26, PAAF1, CCDC92, MKNK1, VTCN1, NPLOC4, HNRNPAB, USP25, SERPINA4, PEX10, BMP6, ZNF146, MAP2K4,
PCYOX1L, ACKR5, SNAPC1, DDX10, RMI1, DUSP8, USP18, MORF4L2, EMC6, RPS16, UBA3, ARSJ, TYW1, PLA2G12A, MLLT3, CENPE, H2AP, NMUR1, ATP11A, HOXC8, PON1, MICAL2, CGRRF1, LRRC37A3, SLC38A10,
CHMP6, HACD3, SFXN1, PYCR1, IGF2R, TBCE, SH2D4A, TEX30, NMRK1, CCS, ITGAL, FGD2, MTHFD2L, GTF2A1, DCBLD2, AKIRIN1, FASTK, MSH3, BCL2L13, EPHA2, PACS2, UQCRQ, RABIF, DPM2, GUCY1A1,
MAP7D3, SHFL, UQCR10, DPY19L1, SNRPE, LY86, FAAP100, PDGFD, ATP5F1D, TGIF2, HLA-DRB1, DGCR2, CLTC, ANGPTL3, CNGA1, ABCB6, CYTH1, TIMM13, TASL, KLF13, NEUROD2, SPIN2A, CHPF2, CASP9, WDR3,
CTBP2

Decreased expression (385):
CDC20, CDKN1B, CCNB2, LDHD, HSD17B11, ISOC1, VAT1, PCNA, DUSP6, DHRS7, MAPK13, NGRN, ASAH1, ZW10, SYNE2, PKIG, ALDH7A1, ACAA1, SUV39H1, DDX3Y, GTPBP8, BLMH, BUB1B, CORO2A, S100A14,
MGP, PRSS21, DNAJB1, CCNH, PDZRN4, ETHE1, ZNF274, TBX2, CLTB, LAD1, SCPEP1, PLCD1, DHRS11, HYOU1, TTK, TM7SF3, RPL39L, FERMT1, PRKCD, IGLL1, SCCPDH, TSPAN7, TCF21, ITM2A, HSD17B10,
ADA, TMEM35A, NCOA4, CHPT1, CDKN2C, CYP27B1, ACTC1, SOD3, HOXD11, FGFBP1, IL33, HSPB7, CDK1, DYNLT3, VPS33B, AOC3, CTSE, MICALL2, CSRP1, GRB7, RPIA, GPRIN2, TNFRSF4, CKMT1A, NR1H3,
S100A4, RGN, F3, TTI2, IRF2, ESRP2, MOB3B, PARM1, MSMB, PLA2G2A, MOK, TMEM109, DUSP9, BDKRB2, ALOX15B, GJB5, TEAD3, SLC2A3, IFNG, CTNND1, GINS2, SYNGAP1, SLC2A14, GPRASP1, RAB11A,
PKM, ADGRG3, MFAP4, SOBP, FAM110A, TMEM40, PITX1, XPNPEP2, OVOL2, MS4A3, INAVA, HCAR3, CSTA, IDH1, CPE, BPI, EPS8L2, MNMIP1, TNIP2, DEFA4, TRH, CA3, APOL3, ARPIN-AP3S2, CDS2,
TRIM26, RHOBTB3, ETFA, BCL7C, ATP6V1H, PGC, CROT, SPRY4, ADM, SFRP1, CRYBG1, LMBRD1, CALR, CRCT1, ELANE, CYP4F8, GORASP1, HMGN4, CD69, GSDMB, RARRES1, ZBED2, ASIC4, IST1, ITFG1,
REV3L, MAP2K5, SMPDL3A, IL18, XK, VRK2, RASL12, KLHL36, IL22RA1, SPDEF, AP1S1, PGP, RAB25, GALC, CSRNP3, HNRNPF, THYN1, CD163L1, OSR2, FKBP1C, TDP2, SERPINB1, PPP1R3C, DHRS3, PTHLH,
ARRB2, HMGB2, SINHCAF, MYZAP, OLFML3, SKIC8, TCIM, S100P, PANK2, CSF3R, RAB20, MXRA5, CNN1, TSPAN8, LMOD1, SEMA3G, ANKS1A, PGAP3, ICAM4, ST3GAL5, PRSS3, SMIM8, SFTPC, AHSP, SCRN3,
NDC80, ART3, CHMP2B, VILL, CD247, SNTB2, FRMD4A, GPD1L, MED24, ANXA11, CLEC11A, LMNB1, DBNDD2, RRAGD, TMEM164, SYNPO, DNAJA3, H1-10, CDC50B, IRS2, PA2G4, PRSS16, GALR1, IGSF3, HSPB6,
EPB41L2, PPP1R12A, COL21A1, GNPTAB, COL16A1, SETD6, MUC3B, NT5DC2, PPP2R5E, TLN1, WFDC1, CD34, JUN, CLCA2, AMH, HSF2BP, TGFBR3, SFTPD, FBLN5, DUOX1, PCSK1, RIPPLY2-CYB5R4, CTNNAL1, NAP1L2, CLTA,
PRR15L, RBM6, MTA1, GHITM, AK4, GPX3, CTNNBIP1, GDPD2, CHIT1, MCM6, PPIP5K1, LOC128966597, CXCL10, CMAS, TPD52-MRPS28, RASSF9, CDC123, S1PR2, GALR2, CCL18, CRYZ, CCRL2, LYZ, ITIH5, NUP37,
TMPRSS2, PTGER2, FNDC3B, SPEG, PPP4R4, CLDN18, CEBPE, SNX1, CEACAM8, SPARCL1, TWF2, RASGRP1, IFRD2, ACTA2, MS4A4A, TPST1, LEPROTL1, DMXL2, PLA2G7, PCDHB16, ARHGAP8, EMILIN1, G0S2, MUC13, DYNC1LI1,
POF1B, OGN, FUT3, VAMP5, EN1, VEGFB, EPHB6, ARHGDIB, NUCB1, NEUROD1, ZFP36, APMAP, TEX10, APOBEC1, AQP4, TBX4, CD1B, ARL14, ABCF3, EPS8L3, PLBD1, LHFPL6, PDHA1, LOC105379278, ZNF135,
OR3A3, GRIA1, CCND2, GOLGA4, GBA1, ACACA, PRTN3, PSMG2, SYNPO2, GPR22, HBA1, SMARCC2, ABHD3, NABP2, MRC1, BMP4, GUCY2C, HPRT1, TFAP4, NDUFA9, NLGN4Y, RIOX1, PCGF2, PRR13, CBX7,
NXPH3, POU3F2, TASP1, SULT1C4, M6PR, NPIPB6, CIB2, PRPF18, TMT1A, CACNA1D, SLC6A16, MAF, IDH3B, TMEM242, PPDPF, SLC4A1, ACTG2, HBD, NFASC, FMOD, MORC4, BACE2, CST7, SELENBP1, KANK1,
GRINA, MAGED2, AARSD1, MUTYH, CLIC3, CAV1, SNCAIP, RHCG, APOA4, IRF1

Gene set: CRCGN008_HEPG2_24H:J03
4'-amino[1,1'-biphenyl]-4-ylamine 4.88 um perturbation at 24 h in HEPG2 (Carcinogenome)
